Dysregulated War Veterans Ptsd GSE83601 1
Homo sapiens, Enrichr library RNAseq Automatic GEO Signatures Human

Study: GSE83601
Set type: genes differentially expressed between conditions of a GEO RNA-seq study

Up-regulated or higher (250):
AAAS, AARSD1, ABCA11P, AC005682.6, AC019097.7, AC068279.3, AC083899.3, ACKR3, AFG3L1P, AGK, AL592183.1, ALKBH6, ALOX12B, AMIGO2, ANKS3, ANXA2R, AP003419.11, ARL16, ARL2, ARV1, ASAH2, ASNS, ATP6V1G2, B3GAT3, BAIAP2L2,
BCORP1, BCS1L, BIVM, BMP8A, BMS1P10, C1orf74, C1QTNF3, C22orf46P, CATSPERQ, CBR3, CBY1, CCDC102A, CCDC107, CCDC66, CCDC92, CCER2, CD52, CD81, CDC25B, CDH12, CDK10, CEMP1, CEP95, CERKL, CH507-9B2.9,
CIMIP2B, CLEC2D, CMC1, COMMD3, COMMD6, COQ10A, CRIPAK, CRYGS, CTC-448F2.6, CTD-2192J16.20, CXCR3, DCAKD, DEMA1, DUSP14, ECI2, EDA2R, EIF3CL, ENO2, ENTR1, EPS8L2, ERMARD, ERMN, EXOSC8, FAM167B, FAM219B,
FAM3C, FBL, FBXW4, FCRL3, FDXR, FKBP3, GLI4, GOLGA6L4, GOLGA6L5P, GSDMB, GZMB, H1-7, HADH, HCN2, HDHD3, HMGN3, HNRNPA1L2, HSD17B8, HYI, IDNK, IFT43, IGHV4-4, IGIP, IGKV2-24, IL17D,
ING5, IPO5P1, IRF3, KIFC2, KLC2, KLHDC4, KLRC4-KLRK1, KLRK1, KRTCAP2, KRTCAP3, LDOC1, LEO1, LETMD1, LGALS9B, LRRC39, LYRM9, MAMLD1, MAP4K1, MCOLN2, METTL23, MIX23, MNAT1, MRPL10, MRPL41, MRPS31P5,
MSH5-SAPCD1, MST1L, MSTO1, MT-ND6, MTERF3, MUC20, MUSTN1, MUTYH, MYH3, NAA80, NEIL2, NIF3L1, NKRF, NOP56, NPIPA1, NPIPA3, NPIPB11, NPIPB5, NPIPP1, NPR2, NRN1L, NSA2, NSUN5P2, NSUN6, NTN5,
OSGEP, OXSM, PBDC1, PCOLCE, PDCD1, PDCD5, PDCL3P4, PDE6B, PDE6C, PGAP3, PLA2G4B, PLCD1, PLCD4, PLCH2, PLIN1, POP5, PPOX, PRR22, PZP2P, RABL2A, RABL2B, RBIS, RBM34, RBM4B, RCN1P2,
RNF43, RP11-175B9.3, RP11-196G11.1, RP11-231C14.4, RP11-392E22.5, RP11-392E22.9, RP11-562I5.1, RP11-572P18.1, RP11-641D5.1, RP11-673E1.3, RP11-756A22.7, RP11-75L1.2, RP4-706A16.3, RPS19, RRN3P1, SC22CB-1E7.1, SEC11C, SEMA4C, SEPSECS, SEPTIN1, SEPTIN7P2, SH2D2A, SIT1, SLAMF6, SLC13A4,
SLC25A17, SLC25A4, SLC37A4, SMYD5, STAT4, STMN3, TCEAL1, TCEAL2, TCEAL4, TFB1M, THYN1, TIGIT, TIMCC, TMEM134, TMEM143, TMEM14A, TMEM198B, TP53I13, TRAP1, TRAV1-1, TRIM60P18, TSEN54, TUBG2, TXLNGY, UBAP1L,
UPK3BL1, UQCC2, URGCP, USP11, VEGFB, WDR54, WNT10B, ZBTB46, ZNF10, ZNF133, ZNF226, ZNF30, ZNF302, ZNF337, ZNF502, ZNF512, ZNF529, ZNF544, ZNF580, ZNF585B, ZNF75A, ZNF875, ZNF883, ZNHIT6, ZSWIM7

Down-regulated or lower (249):
KATNIP, SULT1B1, KDM5C, SMIM3, HERC2P3, ATP6V1A, MTMR3, SP1, TGOLN2, FGD4, MAML3, NHSL2, MARF1, PFKFB3, SPOPL, DGKG, MAP4K4, SRCAP, LY75-CD302, SIRPD, SGMS1, P4HA2, KIF13A, CD302, NPL,
LPGAT1, MIDEAS, MED13L, RP11-302M6.4, ARHGEF40, METTL9, CTD-2410N18.5, ZNF106, PADI2, MED21, QKI, KMT2C, TAOK1, JSRP1, MYO5A, ZNF460, SIPA1L1, MCTP1, KLHL11, IL17RA, RP2, OGFRL1, TET3, HK2, CUX1,
CTC-281F24.5, SPEN, FURIN, AGO1, CA15P1, ZFP91-CNTF, AC011330.5, PLEKHM1P1, FAM120A, ZBED6, OTULIN, RP11-274B21.1, ZSWIM6, CEMIP2, RCOR1, KDM7A, FAM91A1, DSE, NACC2, CKAP4, SPECC1L-ADORA2A, TMLHE, TMPPE, SMCR8, TET2,
CDC42EP3, CBL, SLC30A1, AL078584.1, KMT2D, LYST, APAF1, ITGAM, PHKA2, PINK1, ATXN1L, TLR4, NOTCH2, PLEKHM3, GUCY2C, ARHGEF34P, AC141586.5, BACH1, SIGLEC9, FRY, ZNF516, S100A12, RP11-651P23.4, AC090094.1, ZNF467,
DPYD, PGD, NCOA2, ATXN7, RBMS1, ACSL4, CPD, SLC40A1, SLC36A1, FBXL5, PTPRE, CPEB4, EMC3, C9orf72, TRIB1, IRS2, FHIP1B, AC069368.3, DRAM1, MEGF9, PIGHP1, ADAM9, ABCC6, FOXO4, ARHGEF11,
SP3, BMP2K, ARHGAP29, SLC22A15, MPP1, LRRK2, BAG4, SLFN12, BICD2, CTC-432M15.3, EP300, TLR8, FOSL2, TRIM6, RP11-47G11.2, KLHL15, NHS, LINGO3, ZBTB47, TOP3A, RP11-544M22.13, ACP3, KIAA0513, RP11-438J1.1, CEP170,
WNK1, NBPF14, QSOX1, AL109923.1, MICAL2, CR1, KLF7, PDK3, BLTP3B, DICER1, SNX13, AC013264.1, SLC49A4, KDM5A, KDM6A, BRWD3, WDFY3, LONRF3, DIP2B, ZER1, BST1, CLEC4D, WASHC4, BNIP3L, PELI2,
ACAP2, KRT8P46, RP11-449H3.3, NDST1, RBM15, PNPLA1, MYO9B, F5, HIPK3, ZDHHC3, WASF2, SFXN5, CREB5, PPFIA1, DMXL2, EXT1, ITPRID2, ABCC5, HDAC4, NCOA4, NIN, PHIP, HPSE, SOX4, RP11-106M3.5,
PKD1P1, DYSF, KIF1B, RPS10-NUDT3, ZNF185, HSPE1P18, LRRK1, GAPVD1, ANKRD44, C8orf44-SGK3, RNF169, FAM151B, TKT, MTF1, LATS2, AGO2, ZNF592, RP11-887P2.3, NEK6, AC096949.1, ITPR2, STX16-NPEPL1, RXRA, FBXL18, PDPK1,
ATP11A, FOXO3, POMK, KIDINS220, CLEC4A, AMPD3, TRIOBP, PGM2, MED13, FAR1, CDKL5, JAG1, USP32, GAB2, GDE1, AP5B1, RBM14-RBM4, ZNRF2, TNRC18, CRISPLD2, PLXDC2, CD93, RALGAPA2, MTARC1
